Compound: isometheptene
Species: Homo sapiens
Database: DSigDB
Evidence: expression signature from Connectivity Map microarrays

Down in MCF7 cells (2):
TRMT2B, ZNF652
